Set: Adagrasib_NCI-H1573
Species: Homo sapiens
Database: Harmonizome dataset Tahoe Therapeutics Tahoe 100M Perturbation Atlas
Description: Adagrasib perturbation in NCI-H1573 cell line (Tahoe Therapeutics)
Set type: drug perturbation
Association: gene-drug perturbation associations by differential expression of gene following drug perturbation
Measurement: gene expression by RNA-seq

Increased expression (100):
HSP90B1, PDE4D, LAMC2, UBC, LDHA, TOP1, DSPP, SLTM, CES1, MYH9, MCL1, BCAR3, GCLC, AKAP12, FAM13A, LMO7, HSPA8, HSP90AB1, MACF1, ITGB1, CYP24A1, MKI67, HSPA5, RPL4, GRAMD1B,
DYNC1H1, RPS3, LAMB3, AHNAK, ENO1, CAMTA1, KRT18, KCNMA1, MYL6, HYOU1, LAMA4, PGK1, HNRNPU, ARRDC3, ERRFI1, HIVEP2, CEMIP, ARGLU1, PPP1R15A, SRRM2, CSNK1A1, SPAG9, RPL3, PDIA6, CANX,
TNIP1, DSCAM, CSDE1, ELL2, TPM3, ZFC3H1, ANO6, TBC1D22A, PAPOLA, SPTBN1, CALR, ADAM17, NCKAP1, OGA, NR3C1, RAB1A, PLEC, ATP13A3, GOLGB1, TES, DDX6, RNF145, USP9X, RPS12, VMP1,
TMF1, BZW1, ITGA2, LANCL2, ACTR3, DNAJC3, ENSA, HDLBP, ZC3H11A, MAP4K4, GIGYF2, PYGL, BNIP3L, NFE2L1, EIF4B, FNIP1, UBR5, SLC35F5, ACBD3, TM9SF2, PPP6R3, SEMA3C, STAT1, CTNNA1, SEPTIN10

Decreased expression (100):
TMSB10 ERO1A FTH1 PHLDA1 RPL35A EGR1 NDRG1 LOC112694756 LRP1B SLC38A1 CST3 EFNA5 RPLP1 MT2A PABPC1 ARIH1 PTGS2 TXNRD1 PATJ PTPRM CAV1 NABP1 CEACAM5 RPL34 CXCL8
CD55 IGFBP3 HMGA1 B2M RPS6 RAB7A VOPP1 GNAS BTG1 ACTG1 TNS3 RPLP0 RNF213 AKR1C1 CCND1 CEACAM6 HERC4 RPS24 KMT2E S100A6 ZMYND8 FTL PHLDB2 SEMA4B FNDC3B
IER3 SCD AGO2 KPNB1 CAV2 CALM1 FOXP1 ASH1L HLA-B BIRC3 RPS25 RBPJ WSB1 CATSPERB S100A11 GPHN VDAC1 RIN2 MAP3K5 MT1X TRAF3 PRKCA BRIP1 CP MAML3
LPP RPS19 SLC25A37 NCOA7 GM2A POTEF PCED1B PTMA ZBTB20 TRIM56 NAMPT PITPNC1 RPS14 EIF1 CBL AGAP1 CMIP MYOF NR4A2 SRGAP1 ADAM32 RPS23 RPS16 IRF1 EMP1
